Organism: Mus musculus (genes given as human orthologs)
Source: ChEA3 benchmark signatures
Content: genes that go down after a single transcription factor is knocked out, knocked down or overexpressed (GEO study)

Genes (358):
GAA, SLC7A8, RPRD2, IL2RG, CCL22, RIPOR2, SLC1A5, NPL, CYP51A1, MSN, NUP210, CD4, TMEM176B, TOR1B, P2RY13, CD7, TNFRSF4, TIMP2, ADORA2A, ADGRL3, JCHAIN, LBR, GPM6B, BCL2L11, ICOS,
EEF1G, JAG1, LTBP2, SPIC, NDUFA9, ADGRG5, MARCHF6, RETREG3, MAN1B1, MKNK1, MS4A1, SLCO5A1, FCGRT, MAN2A1, BTD, MARCKSL1, PLA2G7, SDC3, EVI2A, TXNDC11, ARMCX2, SEMA7A, EDEM1, MXD4, DNAJC16,
TSPAN17, ATP1B3, DNAJC10, ITM2A, MANBA, HSPA13, GCA, CTSB, ST3GAL3, ABCA2, NUCB1, CYB561D2, CNNM4, ST14, CMC2, GM2A, CCR9, SLC38A1, PAPSS2, TLR7, SPNS3, IL17RA, SQLE, SND1, BTBD1,
HGSNAT, SEMA6D, SIRPA, ADCY6, ALG1, DNAJB9, SORL1, RPN1, FGL2, P4HB, FGR, MAB21L3, VOPP1, ASPRV1, OXCT1, TMEM129, LRRC8C, MLEC, TMEM176A, EXT2, EFNB1, STIM1, FNDC5, PLOD1, VCAM1,
ITPRIPL1, CCL5, UAP1, FDFT1, LAG3, TPP1, GLCE, CPD, RALGAPB, ABCA7, P2RX5, LAMP1, SUCNR1, ADGRE1, PIGT, RGL1, GALNS, CD207, CNPY2, ATRAID, PTPRS, CYP7B1, ADGRF5, ITGB2, SLC35F5,
CRELD2, MPZL2, NIPAL1, PPBP, CCR7, FBXL6, YIF1A, IL5, CYBB, ALG2, SELENOS, STK39, KCNAB2, ATP1A1, ABCG1, OSTC, ALDOC, FLT1, LEPROT, DPY19L1, ERP44, CCNG2, TOR4A, NXN, CYSLTR2,
ESYT1, DNAJB11, SPINT1, SHARPIN, ABCD2, CD300LD, SLC30A5, GADD45B, SUOX, SLC39A7, IDUA, DHCR24, SLAMF6, CACNB3, DPP7, ZDHHC2, GLRX, SURF4, NUDT17, ATP13A2, SELL, EIF2AK3, ARSB, DGAT2, RTN1,
TMEM238, LAD1, LIMD2, HMGCS1, FCRLA, NDUFS2, CD22, CDH17, TGFB1, ABCA13, STAT4, NUS1, ARHGAP42, NKG7, ACE, CD300E, F11R, HMGCR, DKK3, IL7R, CALU, TLR5, CD81, FDPS, SLC12A2,
STING1, CNPY3, IL1B, FSCN1, PCSK5, KLHL18, SLC44A1, LRP10, BLOC1S1, STARD4, ARMCX3, PDE3B, B4GALT1, FURIN, SLC25A17, ZDHHC8, SERPINB2, ITGA3, SORT1, FCER1G, FAABTP, STIM2, NOTCH4, CLTRN, IL12B,
SLC30A4, TGM2, IGSF6, TTC13, NCLN, ECE1, ARL5C, FCGR2B, TMEM39A, DAGLB, FADS2, ABCA3, ITGAV, TMX3, GET1, IGKC, TMEM214, GP2, IL2RB, IDH1, DHX57, CD63, QSOX2, PLPP5, SPCS3,
GGT5, ARC, LGMN, HSD17B7, TMEM260, TSPAN3, MEFV, PCDH1, MIR671, GCLC, ENO3, FMO5, CHID1, CRTAP, ST8SIA6, ATF6B, IL4I1, CSF1R, RNF130, IL21R, IGHM, ADGRE4P, HIC1, ALDH1A2, TMEM127,
PIEZO1, SLC50A1, SLC2A6, ST3GAL4, BCL11A, TSPAN2, MEGF9, INSIG1, CTSD, CREB3L2, RETSAT, NR2F6, RNF125, SNX25, SLC20A2, GZMA, GRN, ABHD17A, ATXN1, TEX2, GPR108, SLC25A35, LRRC3, TAPBP, CAMKMT,
LNPEP, RETREG2, MAN2B2, ERGIC3, ANXA3, TTYH3, NDST1, RPN2, ENTPD7, RNF217, CLPTM1L, PLXNB2, RRAS2, SYT11, ACVR1B, JKAMP, IGHG3, SIDT2, USP11, STARD13, DGKK, ATP8A1, PTGIS, HYOU1, SLC52A2,
MREG, NCR1, LGALS3BP, TM4SF5, TXNDC5, DDOST, MGAT2, LPCAT1, PFKFB1, TMEM87A, PILRA, PBXIP1, POMGNT1, MAN2A2, ESAM, DHRS3, NUCB2, ST3GAL5, KCNK6, CD8B, SOCS2, LDLR, CBR3, TEX264, PLBD2,
SMPD1, SREBF2, STT3A, GBP5, ZEB2, IGF2R, SPPL2B, IDI1

Experiment: XBP1 KO MOUSE GSE52857 CREEDSID GENE 2765 DOWN
